Set: Facs Hfscs Total Epidermal GSE76779 1
Species: Mus musculus
Database: Enrichr library RNAseq Automatic GEO Signatures Mouse
Study: GSE76779
Set type: genes differentially expressed between conditions of a GEO RNA-seq study

Up-regulated or higher (250):
2510009E07Rik, Acta2, Adamts3, Adamtsl3, Adgrl3, Aebp1, Afdn, Akap19, Akt3, Alcam, Aldh5a1, Angptl2, Ank, Anln, Anpep, Apba1, Ar, Arhgap44, Arl4c, Asf1b, Atp12a, Aurkb, Axl, B3gnt3, B4galt6,
BC021891, BC030867, Bcam, Bgn, Bnc2, Brca1, Ca9, Camk4, Camsap3, Cbx6, Ccna2, Ccser2, Cd34, Clec2e, Clxn, Col4a1, Col4a2, Col4a3, Col4a4, Cp, Cspg4, Ctdsp2, Cyp2b26-ps, Cyp2b27-ps, Dab2,
Dclk1, Ddr2, Dipk2a, Dkk3, Dusp6, Ednra, Efnb2, Ehd3, Emb, Enox1, Enpp1, Nbl1, Eps8, Etv5, Eya2, Fah, Fam111a, Fam13a, Farp1, Fermt2, Fgfr1, Fhdc1, Fntb, Foxc1, Foxp1,
Fst, Fxyd6, Fzd1, Fzd2, Fzd7, Gata6, Gclm, Gcnt1, Gfra1, Gfra2, Gli2, Gm15844, Golim4, Gpc6, Gpr155, Gpx2, Gpx3, Greb1, Gstm1, Haspin, Hdac4, Heg1, Hmcn1, Hmga2, Homer2,
Hoxc13, Hs3st3a1, Dap, Id2, Id4, Iqgap3, Itga8, Kcnk2, Kcnn3, Kif11, Kif14, Kif18b, Kif20b, Kif21b, Kif23, Kirrel1, Krt15, Krt42, Krt90, Ldb2, Ldlrad3, Lgals1, Lgr5, Lhx2, Lifr,
Lig1, Tbx1, Lpar1, Lpgat1, Lrp12, Ltbp2, Ltbp3, Ltbp4, Matn2, Megf6, Mgat4a, Msrb3, Mtus1, Mybl2, Myl9, Naaladl2, Napepld, Ncapg2, Ncaph, Ndrg2, Nedd4l, Nek2, Neurl1b, Nfatc1, Niban1,
Nid1, Nol4l, Npy4r, Nusap1, Nynrin, Ogfrl1, Olfml2a, Oxtr, Pappa, Paqr8, Pbx3, Pcdh18, Pcdh7, Pdzrn3, Peg3, Phf24, Pid1, Pik3r1, Piwil2, Plk1, Prc1, Prickle2, Prkd1, Prrg3, Prune2,
Ptprk, Ptprn2, Pxdn, Pmp22, Tns1, Pygl, Rab11fip4, Rab15, Rad54b, Ret, Rflna, Rflnb, Rhoj, Rnf150, Rorc, Scd2, Scel, Scrg1, Sdk1, Serpina3m, Serpina3n, Sertad4, Setbp1, Sfrp1, Sgcd,
Sgk1, Sgo2a, Sh3tc2, Slc16a7, Slc38a4, Slc39a8, Slc43a3, Slc6a2, Slc6a6, Slc7a2, Slc7a8, Smc2, Smc4, Snrpn, Sorbs3, Spry1, Ssx2ip, Stard13, Stil, Sulf1, Syn3, Tacc1, Tagln, Tcaf2, Tcf7l1,
Tcf7l2, Tet1, Tgfb1i1, Thbs1, Timp2, Timp3, Tll1, Tmem47, Tnfrsf11b, Tnk1, Tns2, Top2a, Tppp, Trib2, Trim2, Trpv4, Tspan2, Ttr, Ube2c, Unc5b, Vsir, Wwp2, Xylt1, Zfp275, Zfp462

Down-regulated or lower (250):
Krt16, Cnfn, Rps28, Krtdap, Polb, Wfdc5, Med21, Cox4i1, Rbis, Mgst1, Il24, Rpl41, Cstb, Rpl35, Ndufs5, Tmprss4, Rab5if, Ndufb9, Fads2b, Rps27a-ps3, Rps11, Adgrf2, Fabp5, Ofcc1, Stfa1,
Rpl37rt, Rbp2, Gm15501, Serpinb3a, Rpl37a, Serpinb1b, Rpl27, Ifi47, Sprr1a, Nabp1, Dbi, Rps15a, Lars2, Hspe1, Commd3, Gm7536, Crabp2, H1f2, Ankrd22, Trappc2b, Gabarapl2, Glul, Gm9843, Cdsn, Serpinb2,
Mal2, Eef1b2, Atox1, Gm4294, Gm8186, Rps14, Klk7, Rps27, Ifi202b, Ndufb4c, Ctsc, Flg, Tgm1, Tmem14c, Sar1b, Nme2, Rpl36a, Apol9a, Stac2, Asprv1, Rpl26, Psma3, Sprr2d, Atp5mj, Lypd5,
Sec61g, Aldh3b2, Calm4, Smagp, Ptges3-ps, Prxl2b, Tslp, Rps23-ps1, Slc6a14, Gpx1, Uqcr10, Sprr2h, Mif4gd, Igfbp3, Atp5mc3, Rsl24d1, Ugt1a7c, Arhgdib, Ly6d, Atp5f1e, Krt6b, Xlr3a, Gm10177, Gm5148, Eif2s3y,
Ndufs6, Il36b, Rpl32, Sdr16c5, Pdcd5, Rps24, Cox7c, Laptm4a, Slc4a9, Rps12-ps3, Coxfa4, Stfa3, Alox12b, Casq2, Hmgn1, Il36a, Nccrp1, Atp5mf, Pdrg1, Sprr5, Rpl39, Rpl35a, Slc5a1, Aadacl2, Serpinb3b,
Cox6b1, Rpl36, Ndufa1, Rps27a, Hacd3, Slc2a12, Trim7, Atp5mg, S100a14, Med31, S100a8, Elovl4, Snrpg, Sprr2a1, Serpinb10, Rpl38, Clec2f, Endou, Npl, Iigp1, Rps16, Maoa, Gjb6, Llph-ps2, Rtp4,
Eif3m, Ggh, Serpinb6c, Plet1, Trim13, Esrra, Teddm3, F3, Defb1, Rps7, S100a9, Apoc1, Rab38, Hacd2, Dsg1a, Ccl7, Rps7-ps3, Smpdl3a, Lypd3, Gdpd1, Casp14, Tefm, Srp14, Csta1, Tmem128,
Medag, Arfgap2, Mrps24, Klk8, Prl8a9, Adgrf4, Acyp1, Klk9, Ndufa7, Gm14494, Il36rn, Taf1d, Txndc17, Cox7a2, Rps20, Rps18, Emg1, Dmkn, Krt1, BC100530, Pglyrp4, Vav3, Dynap, Tacstd2, Rpl31-ps8,
Gm28437, Copz2, Rps17, Cox7b, Mpzl3, Sprr2a2, Mgmt, Mtch2, Ccl8, Rpl13a, Uqcrb, Fam162a, Skint1, Sdr16c6, Gm28036, mt-Co3, IL1F9, Trex2, Churc1, Rps21, Plbd1, Dsg1b, Ndufb6, Rbak, Adtrp,
Dsc1, Wsb1, Rps3, Clca3a2, Nphs1, Gk, Skint7, H2bc4, Tspan6, Polr1d, Rps15, Psmd10, Rpl9, Bbs10, Sdr9c7, Gm15374, Cyp3a13, Il33, Rpl22l1, Gm10275, Wdr12, Crct1, Gsta4, Rps25, Ica1l
